Gene set: BRD-A49225603_TRIMEPRAZINE TARTRATE_VCAP_6.0_h_10.0_um
Species: Homo sapiens
Database: Harmonizome dataset LINCS L1000 CMAP Signatures of Differentially Expressed Genes for Small Molecules
Set type: small molecule perturbation
Association: gene-small molecule associations by differential expression of gene following small molecule perturbation
Measurement: gene expression by L1000 assay

Increased expression (35):
- NPY (neuropeptide Y)
- 1060P11.3
- GCH1 (GTP cyclohydrolase 1)
- DKK1 (dickkopf Wnt signaling pathway inhibitor 1)
- CDH2 (cadherin 2)
- ELOVL6 (ELOVL fatty acid elongase 6)
- NSDHL (NAD(P) dependent 3-beta-hydroxysteroid dehydrogenase NSDHL)
- EBP (EBP cholestenol delta-isomerase)
- STXBP1 (syntaxin binding protein 1)
- DHCR24 (24-dehydrocholesterol reductase)
- TNPO1 (transportin 1)
- TCIM (transcriptional and immune response regulator)
- ALCAM (activated leukocyte cell adhesion molecule)
- HMGCS1 (3-hydroxy-3-methylglutaryl-CoA synthase 1)
- CCND1 (cyclin D1)
- SQLE (squalene epoxidase)
- SCD (stearoyl-CoA desaturase)
- MSMO1 (methylsterol monooxygenase 1)
- INSIG1 (insulin induced gene 1)
- FDPS (farnesyl diphosphate synthase)
- LDLR (low density lipoprotein receptor)
- CYP51A1 (cytochrome P450 family 51 subfamily A member 1)
- TSPAN8 (tetraspanin 8)
- RAMP1 (receptor activity modifying protein 1)
- ME1 (malic enzyme 1)
- FOXO3 (forkhead box O3)
- CSRP1 (cysteine and glycine rich protein 1)
- HMGCR (3-hydroxy-3-methylglutaryl-CoA reductase)
- FADS1 (fatty acid desaturase 1)
- ACLY (ATP citrate lyase)
- DHCR7 (7-dehydrocholesterol reductase)
- PENK (proenkephalin)
- IDI1 (isopentenyl-diphosphate delta isomerase 1)
- SEL1L3 (SEL1L family member 3)
- BEX1 (brain expressed X-linked 1)

Decreased expression (8):
INHBB S100A8 EPB41L3 CA1 DIPK1A OLFML2A VTCN1 HBB
